Organism: Homo sapiens
Source: Enrichr library HDSigDB Human 2021
Set type: gene signatures collected for Huntington's disease research
Resource: https://www.hdinhd.org/

Genes (882):
MYOCD, FOXF1, LMTK1, HOXA10, COL27A1, PLEKHH1, TPPP3, TRPA1, LIPG, PITX3, MYO1D, ALDH1A3, LMX1A, GLDC, SLC22A8, GRM2, COLEC11, CNTN3, FEZF2, EFNA3, NPNT, TMC3, TP73, HHIP, RBKS,
LRCH4, FOXD3, PIRT, KCNJ16, MPZ, IL17RB, RFTN1, TJP3, CFAP52, GBP2, MYO1F, PPP1R1B, EBF1, PDGFRL, TBX18, KCNK13, DUSP15, NEUROD6, ATP13A5, SLC6A9, ESM1, ATP2A3, TMEM117, KLF5, GPNMB,
SPO11, EZR, COLGALT2, ITGAD, TMEM255A, ELL2, GJC2, KLHL1, LHX6, PLEKHG1, GJA3, HOXC4, PAX2, GLRA1, JPH2, COL4A3, CDH8, WNT7A, NFAM1, VEPH1, NKX2-1, IGFBP5, FAM81A, CHRM1, PDE8B,
RIT2, HOXD10, PLAG1, DLX6-AS1, NOD1, GLIS1, CXXC1, GGCT, HOXB6, TCEA3, ACSL1, FLT3, ALX1, APOBEC1, LMO2, FOXL1, IGFBP7, OTUD1, HOXC11, ADH1B, CFAP54, ZBTB18, STRA6LP, HOPX, ABCA2,
HOXB7, ADAP1, TIAM2, CRB2, HOXC8, HOTAIRM1, LMO1, PTPRZ1, ARHGEF19, SLCO2B1, NTRK1, KCNH7, MIR665, BACE2, EPYC, MICAL2, NIPAL1, CHODL, COL19A1, SCN10A, HAPLN2, ADAMTSL5, HSPB8, PRRX2, PLCE1,
SOX1-OT, TENT5A, ADH1A, GDF5, CALB1, SLC13A4, SLC22A3, PLCH2, METTL21C, CBLN1, CCL13, MISP3, KCNK3, DMRTA2, CACNA2D3, GSN, TENM3, OPTC, SP7, NPHS2, TRNP1, GLI1, CCDC177, OTX1, SYTL2,
KCNJ8, TRIM36, HCK, SLC17A8, SPACA1, PRPH, PTGER4, RHOJ, PPP2R2C, NDRG1, PLXND1, HOXA13, EMX2OS, MME, PARVB, NR4A2, FHL3, SEC16B, SKAP2, THSD4, ADAMTSL4, ITIH3, PLXDC1, HOXD1, MLC1,
AJAP1, SLC22A2, COL8A1, CRISPLD2, CNPY1, TNXB, SYTL4, TM4SF1, ASPA, DNAH17, DES, CACNA1A, NIPAL4, CALCR, LDLRAP1, HOXB2, NEFL, SLC35F4, KCNN4, TCERG1L, COL15A1, VIPR2, MAN1A1, IL12RB1, CPOX,
NPY2R, PTPRB, HAPLN1, PAPPA, COL9A1, ESRRB, ISM1, ZNF503, CAMK2A, SLC45A3, PLEKHA1, ARG1, SRRM4, SPHKAP, LPO, HS3ST3B1, IL23A, CHST7, SKOR1, CLDN1, LINGO1, PIK3CG, POU4F2, UNCX, MAL,
HTR3A, ENC1, KIRREL2, PIWIL4, CBR1, CCDC3, SOX9, PRDM16-DT, NPFFR1, CCL8, MEIS1, IKZF1, LIN28B, NECAB1, SCUBE3, ACE, CHRDL1, CA3, ADORA2B, GNAT1, SOX2, EVA1C, PLPPR5, GBP1, HOXB5,
INF2, BMP3, MC2R, HOXB4, ASB2, FOXG1, TUBA1B, SSTR3, HTR7, LYPD6B, WNT3, FAM162B, ONECUT2, CTNNA3, NPHS1, DCHS2, BATF, FOXO6, SKAP1, LRRC38, TFAP2D, SLC5A11, SLC6A17, PMEL, DPT,
SHC3, GPR62, MEOX2, MCTP2, FIGNL2, PABPC1L, LGI3, PROKR2, LY6G6D, S1PR5, ADRA1B, TMEM151A, MEF2C, PDLIM2, PCGF5, TGFBI, HOXD3, ST8SIA2, MFAP5, A2M, ALPL, TNMD, CNTN5, UNC5B, SEMA4D,
RGMB, LHX3, KLHDC7A, PTGS2, S1PR1, FREM1, DGKB, STAC, NLRP5, SHOX2, RUNX2, GBX1, FRRS1, SEMA3C, DLX1, HOXB9, TMEM141, PI15, BMF, LHX1, EFCAB6, TBX2, SYNJ2, HAPLN4, RGS5,
ALK, MC4R, NXPH3, LZTS1, C1QTNF7, ABCC4, DUSP6, PAX5, MTUS1, ITGB4, IRX3, EDAR, OTX2, SMIM1, PRDM13, DDN, TNXA, CD83, DLK2, GLCE, PANTR1, TFAP2B, ALX3, BMP2, POLR2D,
LGR5, HOXA11-AS, SATB2, LRTM2, GABRA5, CDKN1C, RASL11A, SSPOP, HRNR, GAS7, OMD, TCF15, BTBD16, COL8A2, ADAMTS3, CEL, TMEM182, ADSS1, DPEP1, COCH, PRR5L, CYP2J2, NEUROG2, NINJ1, SACK1F,
SHISA8, SNCG, ACSBG1, UBL4B, HOXA2, LINGO2, THSD7A, CCND2, CPNE8, TRPC4, CPNE4, DMRT3, TFAP2A, FGF10, CNTNAP4, FMO1, FEZF1, INSM1, SAMD3, LSR, GALNT9, GREB1L, PRIMA1, HELT, PLA2G5,
PAX8, TMEM63A, THY1, MYO1E, CNRIP1, SLC6A20, C1QTNF3, LMOD1, SPOCK3, ALDH1A2, SPRY4, CLIC6, GAD2, MYB, XPNPEP2, LHX8, PIEZO2, SIX3, KCNH3, CPM, BEAN1, PODN, DUSP14, PDE8A, SLC17A7,
CRYAB, BMP15, HOXB3, PAX6, CDKN2A, FLRT3, CARD19, SLFN12L, B3GNT6, SIX2, CHL1, HOXC10, FRMD7, GRM1, INSC, RPH3A, TMEM179, TMEM51, ASB18, CILP2, CABP7, FMO4, ABLIM2, SMOC2, COL2A1,
SOX1, CD200R1, SYNM, TNFRSF14, CNTN4, FGF5, ITGA9, ADCY7, IGFBPL1, SEPTIN4, MGP, ADAM12, TLL2, MRGPRF, ADRA2B, LPAR4, IL5, PENK, RNF220, KCNJ12, SLC6A7, CXCL16, CYP2S1, TUBA1A, EYA1,
MINAR1, DPYSL4, KCNC4, HOXC12, AGPS, CRTAC1, EXTL1, VSX2, SP9, SSTR2, DEPTOR, CD200R1L, DAAM2, LHX9, TENM4, B3GALT5, PALMD, PAQR6, ADAMTS16, YPEL2, SLIT1, ETNK2, CHRM2, EOMES, RAMP3,
CDC42EP2, EPHA1, RLBP1, DLK1, XYLT1, IRX5, MPPED1, ASIP, MYO5B, PPP1R17, TPD52, ADCY8, TMEFF2, FRK, NKX6-2, SCX, DCT, CHRNA5, MYO10, PDLIM3, SYT2, PPP1R14A, TRAF3IP2, TEX52, CCN4,
HOXD8, HRH3, ANKRD45, HOXA5, SEC31B, TMPRSS7, HOTAIR, TSHR, OTP, ADGRD1, CDH18, SKOR2, TSPAN17, CCN3, KCNJ2, CPNE5, PDZPH1P, SYNE3, HTR1F, SNX15, RASA4B, NANOS1, C2, EMX2, C1QC,
FHL2, PLK3, P2RY14, ST6GALNAC5, NPBWR1, GBP3, ABCD2, KLK1, SLC18A3, SP8, ANXA1, BARHL1, SLC30A3, UBA1, FBXO32, ZCCHC18, SLC18A2, KITLG, MOGAT2, KCNG1, MAPK12, CNTNAP3, CORIN, NRN1, CNTNAP3C,
CILP, SPRY1, GPR37, UBAP1L, PKD2L1, DGKG, CASZ1, ZMYND15, ACKR5, ITGA11, COL6A5, FGF1, NGFR, MFNG, SLITRK2, ALX4, EBF3, PTGFRN, SPTB, EMCN, CRYM, HOXC9, FGFR2, PTGDR, AQP1,
NHLH1, HMCN2, DIO2, GPR176, MYBPC1, LRRC18, LANCL3, SCEL, MYRF, LRMDA, ADRA1D, RAG1, TMIE, CLDN11, LAMP5, RTN4RL2, ATP2A1, IRX2, HOXD4, RBM20, POU4F1, TUNAR, TAFA1, GSX2, NTSR1,
CLDN10, PLEKHG3, NKX6-1, MYO5C, MYRIP, GGT5, FSTL5, CYP27A1, STAC2, SEL1L3, ZNF804A, GPR88, GAMT, SHISAL2B, KCNAB1, KLHL14, ERBB3, DDIT4L, POU3F3, HS3ST2, GPC3, OSMR, SYCP2, MSX1, PIK3AP1,
MAB21L2, DLX6, FHDC1, ZPLD1, DOCK8, ZBTB7B, KIF6, CNTNAP3B, HOXA4, NDNF, HOXC13, OGN, HOXB8, SSH3, FBXO40, GUCY1B2, AGBL1, PTCH1, TMOD1, GALNTL6, WNT8B, P2RY1, TPRN, SLC22A6, FILIP1,
INKA2, FAM163A, VSIR, SEMA3E, ANKRD33B, KCNMB2, ABCA8, EGR3, CLRN1, PROSER2, SCUBE1, GBX2, CASP12, DDAH1, CARNS1, VCAM1, RASGRP1, OPALIN, GCNT4, EPHA10, LNX1, NFASC, EPHA5, MAL2, MATN1,
FAM89A, ARX, ADAMTS4, PADI2, DDR1, SFRP1, COXFA4L2, HS3ST3A1, GRIN2B, IGSF3, C1QL2, GPAT3, ESR1, FER1L6, STARD8, SYPL2, CPA2, TTC6, MLF2, NPTX1, RET, CLDN19, KCNA4, STMN2, SYTL5,
TMEM268, NOD2, TPPP, DHRS3, COLEC12, ATP8B1, SLC35D3, CORO2B, TMTC1, NPY1R, COL14A1, SLFN11, HOXA7, CUBN, EPHA8, HOXA1, MTNR1A, HOXA6, BDKRB1, PSTPIP2, ARHGEF37, PEX5L, PCP4, RWDD3, ANGPT4,
CALB2, UNC5D, HS3ST5, JAKMIP3, CPED1, CCDC187, NELL1, HSPA1B, ARL4D, HOXD11, TBX15, CLDN14, CCL11, HCAR1, SNCAIP, WNT6, LHX2, LHX4, MYOM2, SMCO3, HSD11B2, ZNF648, MEOX1, LYPD6, WFDC2,
SLC1A5, CNTN1, KCNJ18, LBX1, TMEM132E, NR2E1, NPAS1, BDNF, FOXB1, SLC6A2, HOXB13, KNDC1, HOXA-AS3, HOXD9, TBR1, APBB1IP, S100A3, LSP1, CH25H, FBLN2, PAX3, NTN5, TNFAIP2, SOSTDC1, TSPAN2,
OCA2, DBX2, TBX3, CITED1, EVI2A, KCNE4, TNNI1, NOTUM, GJC3, GRIN2C, HEPH, TLX3, PAX9, DMRTA1, GPR149, ARHGDIB, ISLR2, GSX1, EMX1, DLX2, RASA4, GAB3, GFRA3, PRICKLE1, TAC1,
ACTA2, FRMD4B, CNKSR3, FAM181A, TLR12P, IL15RA, ZCCHC12, LIX1, VAX1, HOXA3, HOXC6, CSGALNACT1, CNP, ARTN, RANBP3L, EHHADH, GDA, RAB37, ADAMTSL2, NEUROD2, C3AR1, NEUROD1, IPCEF1, MBL2, HOXC5,
SEC14L1, RNF180, ADAMTSL1, TMEM163, HSPA1A, CAPN5, PDGFB, NKAIN3, PI16, KCNK10, ACKR4, DOC2B, SCN5A, MIR670HG, CHST8, EDNRB, EBF2, SCN11A, SLFN13, SERTM1, PLP1, ISL2, DRGX, GREM2, NEFH,
ADH1C, USP44, CCK, SLFN12, ITGBL1, GPR22, ESRP1

Gene set: Genes Changed In Brain Vs Spinal Cord Derived OPCs PMID30078729
Study: PMID:30078729
